Perturbed factor: RUNX1 (DataSet_03_359)
Species: Homo sapiens
Database: KnockTF
Method: differential expression after knockdown or knockout of a transcription factor or cofactor; direction is not given

Most changed genes, in the source's order (500):
SLIRP-OT1, MSH4, TJP1, UNC93A, NRN1L, PROC, SGK2, APOC2, DNMT3L, RERGL, GAGE10, DUOXA1, FAM47C, UNC13C, H3C6, RUNX1T1, VWA3B, AMIGO3, FMN2, PLEKHA6, BTBD19, RERG, MAFA, SLC6A20, PRSS23,
PAK6, CCDC60, SUSD5, PAK5, CDKL2, PRG2, TAS2R46, NPBWR2, LINGO1, GOLGA6B, EFNB2, MYO1A, SLC6A13, LGR6, CHIT1, PPBP, MAL2, SEMG1, H2AC6, BAIAP3, GRIK4, KCNK7, NEDD4L, HAPLN1, TDRD9,
HHIP, NEK10, TFCP2L1, TOM1L1, EDN2, TCF7L1, SPATA46, RCVRN, F13B, GOLGA6A, MAGED4, CASKIN1, ADAMTS2, RHBDL2, KCNT1, GTF2A1L, RCAN2, MAPK13, EBF4, HOXA13, LCT, STPG4, PCDHAC2, TNC, SERPINC1,
B3GNT8, ELFN2, CFAP96, SLC22A13, MS4A2, RNF183, TRIM50, ITIH2, CATSPERT, SLC26A7, CRIPTO, ALDH8A1, TTC9B, CDH2, ATP10B, TP53AIP1, EPAS1, PPEF2, MYO1H, CLUL1, HTR2A, DNAJB13, DSC1, SDCBP2, CTNNA3,
FGF18, KCNK4, GJB5, KPNA7, CNR1, NPFF, COL21A1, KLF2, HGD, TEX56P, CYP27A1, PALMD, COL1A2, P2RY14, HSFY2, MN1, TUSC3, OR6C70, SPON1, ZNF835, PLSCR2, C2CD4A, MYH15, PAPSS2, LRRC66,
APOE, CRABP2, SH2D5, KCTD19, ASTL, GABRR2, IQCJ, SLC5A9, RFPL3S, NKAPL, SVEP1, IQCN, GOLGA6C, CHMP4C, ERBB3, SLC13A3, CPSF4L, ALDH2, SULT6B1, HNF4G, PYGM, CFAP144, RPL3L, P2RX6, GAGE12C,
TBR1, C1orf116, TRIM6-TRIM34, AOC3, EMX1, STAB2, MYEOV, TULP1, FGF7, DSEL, IGSF9, MST1R, MAPK8IP2, ENTPD8, TMEM176B, CA3, ALX4, HPGDS, CYP19A1, XCL1, GOLGA6D, NR4A3, GNAT2, TMEFF1, KRT7,
PDLIM3, MAGED4B, SFTPB, NKAIN4, IER3, COL17A1, H2AC7, ARHGAP8, CCR4, ROBO2, DSP, TRPC5, RHOJ, PPP2R2C, DAAM2, CYP26C1, SLC10A6, KCNS1, TNFRSF19, SLC26A4, ABI3BP, NPHS1, DACT1, VPREB3, S100A2,
VHLL, HMGA2, ALPK3, G6PC1, IGSF11, APOC1, PNLDC1, SPRED3, CYP4F12, OSBPL10, METTL27, MAPK15, SLC8A2, C2orf66, PYY, MATN3, TRPM5, TXK, GUCY1A2, CLDN9, KISS1R, SERPINI1, HMCN1, MYO5B, PHLDB2,
KCNH7, GARNL3, ZBBX, TXLNB, TIGIT, UNC5B, FMR1NB, GARIN2, EML6, DPEP3, FRAS1, TMPRSS5, H4C14, CLDN3, HOATZ, PGBDF, EPX, FCN1, MYL9, TEKT2, OPRM1, LSAMP, SCML4, LYG1, RAB38,
CCDC42, SPATA4, MAGEB10, HTR6, H3C15, H3C14, TLE2, KCNN3, CD82, MYADML2, TGM3, MCF2, PDE11A, NKG7, ERN2, OR56B4, SYBU, CYP2S1, ESAM, FCRL1, RIMKLA, SLIT2, GIPR, H2AC19, ZFP42,
CCL22, H2AC18, H3C10, IL27, SAMD3, CSPG5, NACAD, CR1L, ARID3C, COL3A1, FFAR2, CCDC54, TG, TMPRSS11D, EPHX3, GUCA2A, UGT2B7, SCG2, TEX14, XDH, PCSK5, GBP1, SLC23A1, MCC, UGT2B11,
HORMAD1, CASP5, OSBPL6, SARDH, MIR9-1HG, ZNF385D, SLC14A1, TIE1, IFIT2, FCRL2, OR2C1, TUFT1, FGF23, PTGDR, CNTN2, FCGBP, C16orf89, PSORS1C1, OR52H1, NT5C1A, ADH4, ARHGEF38, NUP210L, RFPL3, LIPN,
PLAC8L1, FGD6, GLRA1, H4C15, G0S2, ZNF418, IL13, CHAT, LRRN4, CDH15, GFRAL, GPR83, HPCAL4, CRYM, CHDH, SLC44A5, RDH16, DYTN, SLC35F4, TRIM73, CR1, ITGB5, PYHIN1, CRB1, P2RX2,
ART5, MARVELD2, RFTN2, CTXN2, CAMK2A, OR2L13, SNHG28, PPM1J, SLC4A4, TGM2, ART4, NGFR, RGMA, KLK13, FMO3, SPEG, TMEM8B, GRID2IP, ENDOU, H3C8, EFR3B, ESRP1, AFAP1L1, SLC10A1, RALYL,
LYPD1, ZNF534, VIL1, NR5A2, SORBS1, INHBE, ESRRB, FCGR3B, COL7A1, DNAJC22, GRM2, CLEC18C, PHLDA1, TEX11, IL7R, SLC6A4, TMEM86A, LUZP2, SCG5, DHRS2, CLIC5, KCNK13, PRR5-ARHGAP8, SLC5A12, PDIA2,
OR10A4, KCTD14, STEAP4, SULT2B1, DIPK2B, PGBD3, PDE1A, SPATA12, RAPSN, SRSF12, ADCY5, ZNF667, C11orf16, CCL27, TMTC2, KLF17, GLYAT, RSPO4, CLEC18B, CHI3L1, RASGRP3, POLN, MARCO, PABPN1L, FGD5,
IL12RB2, VTN, CLEC18A, CDKL4, ATP1A2, SERPINB4, TOX, NDFIP2, TSC22D3, PDGFB, MOBP, DRP2, CHN1, LIPH, EPHB1, LRTM1, SCRG1, OR10H1, GNG13, CKMT1B, GLIPR1, FABP3, CALR3, ZNF80, ESR2,
CRYBB1, DYNLT4, SYT9, HLA-DOA, IRF7, AQP9, RAB3C, TCF24, CHRND, FNDC5, CA14, CEACAM18, TNFAIP6, HOXB2, GCNA, H2BC12, TFPI, GPR142, C1orf226, S1PR5, LILRA5, CALHM5, UBL4B, TSTD1, TMEM81,
RUNDC3B, ABCC2, DNAH10, C1orf146, OR5B12, GUCY2C, CYP2E1, ILDR1, COLEC10, PNMT, LRRC49, SLCO4C1, CRHR2, HPX, CD34, AOC2, SLC22A14, AP3B2, UTS2, CLEC3B, CNGA4, SLC15A3, P4HA3, HSF5, TCHHL1
